Organism: Homo sapiens
Source: Harmonizome dataset Sci-Plex Drug Perturbation Signatures
Set type: drug perturbation
Association: gene-drug perturbation associations by differential expression of gene following drug perturbation
Measurement: gene expression by RNA-seq

Increased expression (500):
ABCC3, THSD7A, MUC5B, EHBP1, GPCPD1, BMPR1B, MUC5AC, TXNRD1, ANK3, CNTN1, NRG1, NEDD4, CUX1, CYP24A1, ZBTB20, BCAS3, MKLN1, KANSL1, GPRC5A, SQSTM1, PLD5, RHPN2, CACNA1D, PAPPA, LRMDA,
PDE4D, SLC38A2, TRIO, GFPT1, KLHL5, TPM4, SMYD3, FBXL20, AKT3, RBM39, SPATS2, NSMCE2, MDM2, NT5C2, FAM177A1, DNAJC7, CTSD, SEC31A, CLIP2, UBE2H, HIF1A, FHIT, NOSTRIN, ZNF609, BMERB1,
CCDC57, ATE1, LGALS3BP, APP, ARHGEF28, ARF4, PTPN12, MTUS1, ETFA, YWHAZ, AVPI1, EIF4G3, NFAT5, MACROD2, MAP2K5, RORA, FOSL1, NFE2L2, ERRFI1, CSTPP1, SLC25A21, DIAPH2, ARL15, CNTNAP3B, TSG101,
SLC23A1, SDCCAG8, TMEM41B, CASK, FCGBP, FILIP1, NUMB, SYAP1, IGFBP3, ABCC4, SEPTIN6, TANC2, ZBTB1, PARD3B, ATXN3, ATXN1, CLIP4, SLC35F5, RICTOR, ELMO1, TOM1L2, LDLRAD4, ITGB1, NR1D2, KCNT2,
CPLANE1, CP, ZNF367, GLS2, TOM1L1, RFX7, SIRT2, SPICE1, SLC25A13, GLG1, SETBP1, HSPA9, MRTFB, NR4A1, OPHN1, CAPN2, CACNG8, MTHFD1L, LRRC23, SMARCA1, JUP, TPCN1, RARRES1, PCNX2, CATSPERB,
TTC19, PON2, GOLPH3, RIN2, KIAA1549, CACNA2D1, ARHGAP18, TNFSF15, EFR3A, FAM107B, ANKIB1, LITAF, LRRFIP1, PAPSS2, STK38, NR4A2, TTLL6, ETV6, FUT8, RALGPS2, TRA2A, SRSF4, SEL1L, HM13, GCNT3,
CFH, LINGO2, OSBPL8, ABTB3, KLHL15, TBCK, NBEA, LURAP1L, NCOR1, CCNT2, AHI1, PTPN2, CLN8, MYO9A, AVL9, UNC13A, BLTP1, PIBF1, SKIL, ST6GAL2, MFHAS1, EZR, ATOSA, SPATA6L, TMEM165,
RBM6, MBTD1, LGSN, SECISBP2, SEMA3C, SETD2, IGSF1, PRKN, ZNF280D, TFPI, FGL1, LRCH3, SNRPD2, WWOX, CORO1C, BBS9, SCAMP2, TBC1D8, EPHX1, TNKS, BIRC6, PTPN3, SPINT2, LTBR, TNRC18,
RNF213, BICDL1, ERBIN, IPO9, DTNB, FAM114A1, TNS4, IDI1, NCKAP1, TOGARAM1, RSRC1, TCF12, TANGO6, TM9SF3, EGR1, USP36, SLC20A1, GOLM1, RIOK3, KANTR, PPP1R21, NKTR, DENND4A, DYNC1LI2, LMTK2,
PIGB, PITPNA, GRID1, UGGT2, FARP2, FBXW8, CHD6, TBK1, UBE2D2, LLGL2, UACA, ARHGEF3, ANAPC5, NR4A3, SETD5, KLF12, MAP1LC3B, PIKFYVE, DDX17, ACSL3, DOCK11, EFNA5, DCTN4, TMEM164, IFT81,
PARP14, GALK2, PSMD12, FGG, WSB1, PRPF6, CCDC146, RAB2A, UNC13B, HERC2, CYB5B, ACACB, ANGEL2, FBXL2, UBR3, TENT2, CEACAM1, ITGB4, ZFHX3, PCDH9, TIPARP, FASTKD1, XIAP, CHGB, GAREM1,
CDC42BPA, SLC35G2, BTAF1, FNDC3B, PIGU, FRY, MLPH, DNAH14, IGF2BP2, TANK, CCDC91, CPNE4, NUFIP2, CNTNAP3, MYO1D, WWP2, SPOP, VSIG10, TNFRSF10B, SLC7A6, MON2, UTY, PPP2R5C, GOLM2, ATP6V1D,
ACBD6, RBMS2, EEA1, RAB6A, NAMPT, MAPK6, BAIAP2L1, CNKSR2, VCL, TC2N, PICALM, IDE, USP9Y, PDSS2, ARHGAP1, TMEM87A, ST8SIA4, ZMIZ1, CST3, HADHB, GFM1, HOOK3, UBXN2A, AFF1, NAPEPLD,
KATNBL1, COG5, MED15, UBE3C, SLC35B4, SMURF1, RNF19A, RNF13, LUZP1, SLC2A3, ZKSCAN1, PDIA5, JUN, PLEKHM3, MGLL, MAST4, MVP, BCL7A, RERE, CNOT2, COPB1, PTCD3, ARNT2, PARP4, HGSNAT,
YARS1, ICE2, MAP3K8, FBLIM1, SEC16A, DDIT3, PTBP3, TAB2, PLAUR, GON4L, GPC6, MAPK14, PDXDC1, EFTUD2, MEF2D, KLHL24, YEATS2, WDR37, KIAA1217, RNF10, ARIH1, RAPH1, SYNJ2, NT5DC3, VMP1,
PPFIA1, TFB2M, GOSR1, SPATA7, ANO6, EEF1D, SLC16A3, USP33, ZNF791, APBB2, PRTG, HBP1, ADAM17, PPP2R2C, HSD17B14, FOSB, SEZ6L2, MCU, RUNX1, GPATCH2L, PHTF2, CTSL, PLA2G4A, FOCAD, HIPK3,
PPP4R3A, CCDC6, DOCK6, RAB3B, BTBD10, TSC22D1, SFTPA2, SVEP1, POGZ, RNF38, TXN2, LDLR, ERC2, DENND11, CPPED1, INPP4B, ANKRD13C, WDR41, GRN, CLASRP, PMM2, GPR135, GK5, OPTN, TRIOBP,
NFATC3, ARID2, PCDHB16, WWP1, MLLT10, PSMD8, AIFM2, AGO3, ATP1B1, IL15, PON3, ABHD3, ALG13, RABAC1, AKAP13, ADAM10, AMBRA1, TRAM1, WIPI1, EML4, NAA38, UBE2G2, ZNF124, ENOSF1, ZNF331,
SUFU, TUBD1, NLK, SEPTIN9, TTC39B, RHOA, TACC1, GCC2, HLCS, MAPK1IP1L, SELENOS, HIP1, HDAC1, RRAS2, MARK3, ANKRD11, LYPLA1, ELOF1, TACC2, ZNF254, SIL1, DEGS1, PNPLA8, PPP1R12B, MYDGF,
SYTL2, CAPN8, NAALADL2, LSG1, TM7SF3, CLASP2, HEATR5A, MINDY2, TRERF1, RPL18, CYSTM1, PLEKHA5, FBXW7, ARFGEF3, SH3PXD2B, PTPRJ, ANKS1B, RFX2, EWSR1, MRPL13, GDF15, TESC, MINDY3, GCNT2, PLCB1

Decreased expression (500):
GAPDH, KRT8, KRT18, PKM, FTL, MKI67, UBL4A, ALDH1A1, KRT81, ENO1, ACTN4, MED13L, GNPDA1, HSP90AA1, AKR1B10, DOCK5, ABCC2, AKR1C3, ALDH3A1, NRCAM, GLIS3, PRKDC, ANXA2, CMIP, SMAD3,
MAP7, RAB10, SPTBN1, GPX2, WWC1, CENPF, IGF1R, PPP3CA, PPIB, SCD, FLNA, MYOF, RBM47, FGFR1, THSD4, ANXA1, NUCKS1, WWTR1, ASAP1, PRRC2C, RPLP0, PDE10A, MPG, BRCA1, PTGR1,
RPLP1, CCND1, ASPM, CAVIN1, MGST1, CALR, MUSK, CEACAM6, CSE1L, CAMK1D, BSG, SUZ12, EIF3A, KRT7, PSD3, FANCI, BRI3BP, KDELR1, GATAD2B, GRAMD1B, TUBB, SLC3A2, PDE3A, CENPP, TPI1,
NCOA3, TNPO1, PAFAH1B1, RPL19, XRCC5, RAD51B, GRB2, TCF7L2, SLC12A2, SNRPB, TKT, ACTN1, CDK6, POLR2L, KIF18B, ROCK2, URI1, TEAD1, TUBA1B, RPS8, CEP112, KPNB1, MLEC, AP2B1, UGGT1,
LSM14A, MAP4, WDR20, ASCC3, TPX2, CSGALNACT1, FOXK2, HACD3, HSP90B1, TOP2A, PDS5A, SSH2, EIF4G1, PRC1, COX8A, TNS3, SND1, KPNA6, SCARB1, YWHAB, VPS53, SNRNP70, TASOR2, RPL23A, KTN1,
ENAH, DHRS3, FOXP1, NFE2L1, EIF5AL1, WDR43, EPB41L1, PKP4, ABL1, TASP1, TGOLN2, DST, NQO1, NPAS2, BICD1, BICC1, SYNE2, STRN3, PYGB, DYNC1H1, LARGE1, FANCA, CELF1, SLC7A5, TNPO3,
MCM8, EIF2AK2, FAF1, WDHD1, ABR, LMBR1, RPSA, DLG5, RNF43, SRGAP1, KIF11, CCT3, IGF2BP1, CLIP1, SMC4, MACROH2A1, ACTG1, SCAPER, DIAPH3, RPL10A, ERC1, PMEPA1, EIF5B, IQGAP1, HSP90AB1,
CERS6, LDHA, NCOA2, RPS17, RPS3, SLC7A11, CMSS1, RPS11, CPT1A, YWHAE, THRAP3, CEP128, ATAD5, SIK3, FTH1, PRDX1, MYO1B, RPL35, MORC4, DNAJC5, PRR11, LANCL1, NCOA1, GCLM, NSD2,
PHGDH, SPECC1, HS2ST1, GANAB, UBA2, AHCYL2, MPRIP, VEZT, HADHA, RBM5, SMC1A, ARHGAP11B, EGFR, GSTP1, TMEM51, PUM3, GSR, RNFT2, IGF2BP3, MTCL1, GABRB3, FAT1, POTEF, KIF4A, DNAJC2,
CD151, CRIM1, HECTD4, LAMP2, BRD4, POLA1, TUT4, PRPF40A, TPR, UBTF, MYO19, CLCN3, PRR12, PTPRG, LDHB, GOLGA4, H2AZ2, DCAKD, B4GALT5, GCN1, ZNF148, PPM1G, ASH1L, ZNF562, MAGT1,
NT5C3A, PSMD1, CDC42SE2, ECPAS, DDX54, KIF14, NLN, NIPSNAP1, UBB, LIN9, CBFB, PNPT1, FASN, UNK, RBL1, EVA1C, ZFAND3, AKAP9, MTCL2, RPL8, BLTP2, TGIF1, CHD4, BRIP1, EIF4B,
MYL6, SMAD6, HNRNPU, ST3GAL5, DHDDS, TBC1D4, MCM4, CHCHD2, ZNF592, ATP5F1B, FTO, RPL4, PFN1, PLEKHA6, MAP1B, MED27, RPS4X, TRIM28, APPBP2, ZNF75A, SF3B1, TMEM245, AFAP1, RBPMS, CD109,
MRPS34, IDH1, FADS2, HDLBP, DCDC2, USP32, WBP11, STK32B, AK1, NAA25, RPS2, COMMD1, XPO1, HSPA4, DNAAF5, H1-3, P3H4, BNC2, ACACA, EPB41L4A, DIDO1, NBAS, TCOF1, RPS24, MYO1E,
WSB2, HNRNPR, LYN, MELK, VCP, MAP4K3, HNRNPA2B1, KAT6A, CCDC12, ZZZ3, BASP1, KMT2C, GGNBP2, RAD21, WDR27, LRCH1, XRCC4, CDC27, IPO7, RFWD3, RRM2, CCNB1, USP9X, STYXL1, VAC14,
RBM33, MARCHF7, C1QBP, OSBPL10, SLC71A2, SLF2, PARD3, PHF3, N4BP2, MAPKAP1, PALS1, RTN4, EPDR1, TAC4, SF3B3, DNAJC9, KIF13A, TK1, MGST3, WDR62, TAF3, DDX56, TMPO, ZC3H3, RBFOX3,
MSH6, POLR1A, TTC27, NOD1, GTF3C4, RBFOX2, GMDS, PHF12, NUP153, PSMD11, EPN2, COL5A2, TAF4, NDC1, RPL7L1, LOC112694756, MEGF8, STIP1, NUP155, GPATCH2, GATA3, AKIRIN1, SEMA3A, MSH3, EXOSC10,
TOMM70, CCDC88A, FAM193A, EIF2S3, FBXO42, FAM222B, SLC35E3, ATP1A4, DDX46, BZW2, POU2F1, DENND5B, RUFY2, POC1B, IMMP2L, VCAN, DDX5, PRKD2, EIF4E, KNTC1, NCAPG2, CLU, HSPD1, BFAR, HIVEP2,
NAP1L1, PTMA, SLC39A11, NSD1, U2SURP, ID3, MZT2B, CALM2, PLCB4, CS, USP48, SGO2, ATP11A, UBR5, IL13RA1, CEP83, PRKCA, ASH2L, HIPK2, SOCS6, MSH2, PRAG1, ITPR2, KIF18A, RNASE12,
DICER1, LRP11, SH3KBP1, STXBP5, BPTF, CANX, GTSE1, CPLX2, CPSF7, UBALD1, TTF2, HNF1A, ZNF766, LARP1, PPP2R5A, CAP1, SPTAN1, NAP1L4, EMC10, PPM1D, AP2M1, HNRNPC, LRP5, FGFR4, HSF1,
PKN2, DTX2, UQCRH, MCM6, DNMT1, ZSWIM6, PTRH2, CLTC, NEIL3, NEK6, ZNF573, DLGAP5, ST7L, PTGES3, ARHGEF2, TMED4, VTI1A, ERH, PBX3, CUL1, TYW1, SLIT3, OST4, CEP55, XRCC2

Gene set: A549_Azacitidine_10nM_72h
Azacitidine 10nM perturbation in A549 cell line at 72h timepoint (Sci-Plex)
